# GSE228106 0 V 5 PACLITAXEL HUMAN

Organism: Homo sapiens
Source: Enrichr library RummaGEO DrugPerturbations 2025
Set type: genes differentially expressed after treatment with a drug or compound
Resource: https://rummageo.com/

Up-regulated or higher (1456):
IGFBP4, KLF10, MRE11, EMP1, ASIC1, RGS7, RCC1L, MCMDC2, ATP9A, OR1J1, TMEM139, EPHB4, ICA1L, BAZ1B, WDR53, AK4, CPED1, RGS20, ADRA2C, SNX19, EIF4H, DUSP8, CCND2, OSBPL2, DERL1,
BUB1B-PAK6, DGKE, RXRA, LHX6, ZFP36, ELMOD1, TPRA1, NSMAF, SACK1B, POLR1F, SYTL3, SYN2, FBXW2, PRXL2C, DIDO1, FNDC11, CLSTN2, CNOT2, NEK6, MSX1, H2AC4, RAB17, ZNF473, CCDC136, SHROOM3,
G3BP2, NANOS3, CIART, NDUFB5, CTNNAL1, ASPG, HIKESHI, CKLF, ANK1, TRAPPC6A, GMIP, KRT222, MAPK9, PRICKLE1, ADAMTS12, COX14, MAMDC2, IKZF3, PFKFB2, ATP2B4, ENTPD3, KCNQ2, PDGFB, SUN1, RMC1,
UBQLN1, KLHDC7A, DTX4, MICOS10-NBL1, SLC27A2, PLD6, GOSR1, ATXN7L3B, GALNT3, TAF4, GMEB2, ASPNAT, ACSL6, THBS1, CSTB, GPR143, NRARP, TTC13, NUDCD3, DAPK1, RALGPS1, ABCC8, TMEM60, HOXC6, DHRSX,
RASAL2, HR, FGF14, SRRM3, ADGRL1, PRR15, FZD4, HLX, GAREM2, ZNF648, MYORG, ATP6V0A2, KLC3, STRN4, POU5F1B, C6orf141, SEMA4D, HAPLN3, SEMA3E, FKBP11, IRAK4, TDRD7, SNX5, B4GALNT3, IL20RA,
NALCN, TOR4A, FUBP3, CTSZ, SYCP2, ISL2, NPEPL1, RTN4R, MRPL50, KLK10, NUDT10, NEURL1, STEAP4, COG3, ARK2C, IER5L, DOK7, RHBDD2, NACC2, ARNT2, CEP95, MIOS, MSANTD3-TMEFF1, MEGF6, KDF1,
CHST14, KIAA0040, P3H3, LYL1, PARL, CLSTN3, SERINC2, RABEPK, SCML1, ORAI2, TAGAP, PHC3, TMEM184A, FAM167A, KRT18, PRUNE2, HRNR, CLMB, CDC50B, ZPR1, BTG2, GATA6, CNGA1, PLA2G12A, RSBN1L,
OVOL2, ZNF41, CLU, GNB3, ACTR3B, ISCA1, SCO1, BRD3, ECSIT, SLC7A8, TIMP1, P4HA2, MTSS2, FOXL2NB, HEBP2, COQ4, ADGRG6, STK31, MEAK7, MROH1, ZNF442, PISD, NDRG2, RASL10B, LRRN1,
SLC26A6, INAVA, NMU, FAR2, SLC12A8, CDK13, TMEM203, ZBTB26, PSMB7, ZFAND5, OSBPL1A, FAM149A, DDRGK1, CARD6, NRSN2, FAM20C, ACOT4, SSTR1, ENTR1, PDHX, ADGRE5, SLFN13, GRID1, HYCC1, NOTCH1,
UROS, LRRC34, RAET1L, DUSP4, GNS, RHPN2, INSM1, ABCB4, ART5, CDK18, RNF157, PATZ1, LPP, MVB12B, NT5M, AVL9, ANKRD42, GALNT14, SERPINB9, RGL3, SDC1, PCDH20, NSUN5, ZNF639, DPYSL4,
RPS6KL1, NSMF, MAPK13, KDELR2, DAB2IP, PTPRA, PCOLCE2, GALNT12, RAD23B, SPINDOC, CHST3, SSH3, PIK3CG, BACE2, NFATC4, ATXN10, OAS2, MAGEF1, DNAJB11, MAN1B1, ARHGAP8, MAGI2, ULBP2, GLOD4, ALG5,
NEIL1, AVPI1, DYRK2, RPH3AL, CHEK2, ADAT2, FLOT2, ITPRID2, HERC6, CYP2U1, CKS1B, ATP6V1G1, MCAM, CACNB3, CNOT6L, CSRP1, MAEA, TUBB4B, PPP1R14C, FPGS, POLD2, POF1B, YDJC, CEBPA, ZNF138,
IFI30, SLC39A8, ARHGEF25, DIO2, SEC14L6, CERCAM, GDF11, STAT6, TXNDC11, ASTN2, PAIP1, CDR2L, MAX, TIMP2, P2RX5, RAB11FIP1, RABL6, COXFA4, DNAJC22, RP9, SEMA3A, VPS41, FGFBP1, OTULINL, LRIG3,
RFT1, MMD, ABLIM1, FRMD4B, ZNF530, CORO6, NT5C3B, EMID1, NAA35, TENT2, CENPH, CYP26A1, IPPK, SDR16C5, NR5A2, USH1C, TMEM238, XPA, TGFB2, PMPCA, WTIP, LRATD2, RORA, JAG2, CD40,
MXRA7, ATP2A1, STK35, ALS2CL, PPP6C, STX17, PALS2, PFKM, ADAM22, CFAP43, SOX30, CCM2, TMCO4, PGAP4, NHLRC1, TSHZ1, CREG1, GLUL, AKAP11, C17orf67, CDX2, KCTD9, SPATA20, CDK20, TFR2,
DUSP28, SPRYD3, GPATCH2, NANS, UXT, POM121C, GP1BB, ZNF202, SEMA7A, CDHR2, TRIM32, RPL35, PIM3, DTX1, XRCC4, SURF6, EVPL, VOPP1, RASSF3, SIRPA, TP53I11, HOXC11, IFT22, DERL3, PDE10A,
CRMP1, CD177, TCTN2, MDH2, HOXA3, TRIM65, CTSV, CIMIP2C, DIPK1B, PPP1R26, LPAR1, GFOD1, MRPS2, CLIC5, SNAI2, NAMPT, PIP4K2C, CETP, MRGBP, DCBLD2, ATPAF2, CMTM4, PSPN, PPIA, INIP,
BCAN, RIPPLY3, LMCD1, EPPK1, SENP2, SMARCD3, NACAD, MAFA, DENND2A, ABHD5, ZNF845, VAV1, LRPAP1, DNAH11, PNPLA4, PSMA7, CCDC169-SOHLH2, ABCA2, EXPH5, LRRC61, GALNT18, ERP44, ANXA3, KCNK1, MARVELD3,
NR4A1, MEST, SURF1, KATNB1, NHSL3, SH2D3A, EMILIN2, KALRN, LSM14B, ELFN2, SOX9, CDH11, ABCB6, OLFM1, CES3, TRPV4, MS4A5, NIPAL1, MRM2, PLEK2, ABHD12, TPD52L1, LONRF2, EHMT1, ARHGEF35,
BMP2, KCNJ12, ESRRA, FSTL3, ZNF883, NKD1, SSNA1, GRIK4, MAGEB17, HSPB1, SLC45A3, LARGE2, ARHGAP27, MYEOV, SNX30, FGFR3, PTGES, PIGX, ZNF189, EPCAM, WFDC2, TGIF2, ADCY7, MEGF10, KCNH8,
TBC1D20, MOGAT1, DTX3, ESF1, LRP12, PTH1R, PRSS23, IL10RA, UBAC1, CYP7B1, B4GALNT4, AVEN, PCDHGA5, POMZP3, C5, ZNF532, ERVMER34-1, IKZF1, CCL28, RAB22A, ADNP2, KRT7, EBF4, GNAI1, MYO5B,
VWDE, PHLDA2, SRI, GTF3C4, CAV1, SLC2A8, COPZ2, SDSL, GOLM1, SHANK2, SLC4A3, HSPB8, PDE9A, TIPARP, WWC3, GTPBP1, ZNF443, PTPN12, ENDOG, LRP5, MALL, CYB561, CNTFR, DPEP1, HOXB6,
MIMS1, ARHGAP40, CALB2, AXL, THBD, SOWAHB, BTBD2, PDXDC1, IL17RB, CTAGE8, KIAA0513, PGCKA1, PTPN6, TINAGL1, ASPHD2, H2BC4, ZNF80, EGFL7, GPNMB, RAPGEF1, PTK2B, PINLYP, SLC9A9, MYO18A, TMEM63C,
UNC119, PLXNB1, KCNK6, TLE1, MDK, ZNF660, PDGFD, ANAPC13, SLC2A1, DMBT1, CDK5RAP2, DTX2, TLL1, FRAS1, SYK, HTRA3, PLEKHO1, CBFB, B3GALNT1, ABTB3, HAGHL, TSPAN18, GPX3, EPHB6, RASGRF2,
NFIX, AGPAT2, CDK5R1, SET, COCH, PLEKHA6, LIMK2, GPR162, NSG1, DBNL, HLA-DRB1, YWHAG, PADI2, CLDN4, GPR15, ATG4D, ZNF484, MYLK, CROT, UCP2, DOK4, LGALS3, GTF2IRD1, SACK1H, NHS,
GDA, CSTF1, BICD2, PARD6B, ARL4C, SCARA3, DPP7, ZNF92, MUC12, HSDL2, ALG2, GAA, TMEM163, VWA2, ARRDC1, FIBCD1, GSTM1, ARMC8, GOLGA1, PLCG1, NPFFR2, ADAMTS7, TYRO3, ZCCHC12, CBR3,
RNF216, ABHD14A, RNF4, BIK, CPNE7, AGPAT3, CAMKK1, CELSR3, CACNA2D2, KRT80, ZNF22, TRPV5, ZNF483, CKS2, TXN2, REX1BD, LRRC2, IGFBP6, PTP4A3, GALNT6, ZDHHC13, HYDIN, OPRL1, SMAD5, TC2N,
ZFP92, TGFB3, ZNF169, UCK1, OR52W1, CCDC88C, RPA3, LRFN1, VEPH1, SAV1, FAM81A, DUSP2, AOPEP, CCDC50, MYH15, DYNC2I2, CD24, FANCC, FAM110A, AK1, LIFR, FGFRL1, STMN3, REEP5, TMEM230,
ITGAE, LGI3, ADAMTS10, TSPAN13, ZNF646, SLC22A5, SLC43A3, DLL1, FHIP1A, NLRC5, FXN, PCDH17, GK5, SCIMP, SLC10A7, SERPINA3, MRPL41, MAVS, ABRACL, TMEM243, HOMER3, CDC42BPG, PLPP2, SETX, AQP3,
AMIGO1, SIX4, IQCK, PBX4, SPNS1, CNN2, ADAM15, MED12, CHD6, DEUP1, FBXO27, RHOU, HNRNPDL, TSEN54, REXO4, RALGDS, CYBA, UNC93B1, SPTLC1, LRRTM3, PSTPIP2, EPDR1, ELOF1, ABHD10, ATRNL1,
CXorf38, MROH6, ZNF629, NAALAD2, SCML2, ICAM1, ACTR3C, ST8SIA2, ST6GALNAC1, MAPK4, SEPTIN5, FYTTD1, PTGFRN, TSC1, ZNF567, GLE1, MED22, IRF5, TCFL5, RAPGEF5, ERICH1, SMIM10, SLC4A11, DUSP15, CCDC74A,
SHISA4, ST6GALNAC6, LTBP3, FANK1, HDDC3, C11orf21, ULBP3, TRIM29, ST14, PLA2R1, TSPAN31, ACY3, SLC2A4RG, SH3TC1, RFK, PKP3, TASP1, CDYL2, FAM153A, ARL2BP, VPS13A, SUSD1, RALA, TOR1B, FUCA2,
CRACR2A, GTF3C5, CMTM7, COG7, NIPSNAP2, IQCE, ZNF717, MYH16, SLC35C1, EVA1C, ATP5F1D, TMBIM6, PRRC2B, MDFI, EPS8L2, FCGRT, C1orf226, CAMSAP1, TMEM268, MST1R, ULK4, DENND1A, KDSR, PVR, PTPRB,
ATP11B, GPSM1, NMNAT2, CNTNAP2, VAMP8, EMC10, CES2, IKBKE, PSMF1, KRT8, ANKMY2, RBM47, SEMA3C, RHOD, TMEM250, TMEM98, CHLSN, ATP2A3, EEF1A2, NR2F2, GPALPP1, PDZD2, F12, AFAP1L2, MICALL2,
AACS, EDARADD, REPIN1, ACTRT3, MYO5C, GFRA1, TBCCD1, SURF2, NYNRIN, ANKEF1, TXNRD3, TGFBI, MTURN, H4C15, ODF2, TJP2, DNLZ, TNS3, GSAP, ALDH1A3, ELF4, BLCAP, GCHFR, SS18L2, PAXX,
ZNF703, SMAGP, MAP7D3, IL1RAPL1, GABBR2, RFTN1, SH3BP1, HDHD3, BHLHA15, LLGL2, NDFIP2, GCNT1, ZCRB1, HOXC10, GYG2, CIZ1, DPH7, CCDC74B, ZDHHC24, SYNGR1, PSME3IP1, IFT46, TMEM45A, RASAL1, GSTO2,
CFAP157, FGFR2, ESRP1, LEF1, CIMAP3, CD36, PARM1, PCSK5, BRD3OS, CATSPERZ, LAMA5, PTRH1, NIPSNAP3A, ANO2, RPL7A, NAPRT, ZNF782, AMOTL1, PARD6G, NELFB, CYP27B1, INPP5E, SLC35A2, TUSC3, ZNF558,
PTPRF, ZNF736, ZNF354C, AREG, STXBP6, TNFAIP2, EPB41L4B, FBXO25, SLC27A4, LEMD3, ITPK1, PDGFA, MARCHF9, GALP, ZNF761, MARVELD2, PPDPF, PDXK, TRUB2, KDELR3, KICS2, PDE8B, TMEM216, NDE1, COPZ1,
HPSE, PALM2AKAP2, TSKU, ITFG1, ADAM11, SLC9A5, MINDY4, RAB3B, U2AF1L4, ULK2, HPS4, LIMCH1, FAM131C, RRAD, CMPK2, CLCN2, CADM4, CAPN1, EIF2B5, MCF2L, QSOX1, GID8, FASTK, RAP1GAP, FBXO45,
PHF2, CAVIN3, CFAP263, PYGO1, RGS19, NPDC1, C3orf80, CYBB, MCTP2, UNC13A, ZNF799, TOR1A, TMX4, LOXL1, PSKH1, DOCK10, TPT1, NINJ1, LAMB3, SORBS2, TCN1, EPM2AIP1, CTSS, ABCB1, SLC71A2,
PCLO, ACSS1, HSPA2, MRPS31, HUNK, RNF180, IGFBP7, OSBPL7, ABHD3, PCSK6, PHPT1, SLC43A2, CKMT1A, PPME1, PRDX2, STBD1, PFDN4, TRIM46, ACADL, MYDGF, ATP8B1, PMEPA1, TTF1, VSTM2L, C9orf78,
ERICH5, GIMAP6, ZNF559, SPA17, KLHL18, CPNE2, SERPINH1, MAPRE2, ADPRH, GLIPR1, S100A9, NPC2, MCPH1, ANO1, SV2A, PHTF2, PALB2, MAFB, PGAP1, GLMP, KATNAL2, VAV2, SMC5, NPAS2, SLC44A1,
AIF1L, LY6E, HUS1, CDK14, ALDH3B1, CFAP68, LRP3, LZTS1, CRTAP, CREB3L4, NEDD9, STPG4, LIPE, CGN, GPRC5C, IFT57, LEKR1, ADAP1, NID2, CHSY1, FAM120AOS, GDPD5, UNC13D, PHF21B, FHDC1,
RARA, SLC22A3, SURF4, MB21D2, U2SURP, TMEM181, MAGEH1, JPH1, VANGL2, RAB11FIP4, FTSJ1, HSD11B2, ANAPC2, ARRDC3, PXMP4, ZCCHC3, STX11, FAM120A, SIM2, SCN5A, ATP8A2, ZP3, BID, GALK1, PRRG2,
LMO7, ARHGEF16, LMBR1, FAM89A, EPAS1, GATM, GTF2I, STYXL1, JAG1, EPHB1, FKBP10, EOGT, ZNF525, MRRF, NPNT, TMEM245, TRIM47, SEPTIN3, EZR, MLPH, BAG1, CDK9, NTMT1, TFCP2L1, NTN4,
HYI, FYCO1, ZFAND2A, SMYD2, MAP3K21, MELTF, TNFSF18, LPCAT2, CYP1A1, LY75-CD302, PRKCD, MMP26, PHLPP1, ERCC6L2, CMSS1, PLOD3, CHMP6, SCAI, PPP1R16B, ARID2, E2F7, CDKL1, FERMT1, SAMD7, TEX264,
CHDH, WNT10B, GCSAML, ALDH5A1, LOXL4, MPZL3, DHRS3, STRBP, ALKAL1, TGFB1I1, DEFB103B, FUOM, RAB14, SLC8A3, PSMD5, PIGG, MACROD1, TAL1, NSMCE4A, OSTF1, HPS3, ZNF395, SPATA6, ZDHHC23, BCL7B,
MPZL2, NPIPB4, SEPTIN7, EMB, GFI1, MACROD2, TRIM45, RASD2, ARHGAP44, SDC2, BLVRA, LRRN4, PRELID2, NDRG4, SALL4, CARMIL2, POU1F1, ABHD17B, USP42, CD63, ESYT3, TEX10, ZDHHC4, SVEP1, DBF4,
SLC2A14, GIMAP2, TUBA4A, ITGBL1, CBARP, WNT7A, CDIPT, ADAMTS6, SMAD9, CRIP2, SGSH, DOCK6, C3orf70, ATP1A3, PLEKHG4B, PELI3, ILDR2, UPK3B, ANKRD18B, AGAP2, GUSB, MAP3K5, ELAPOR2, F11R, PTAR1,
MARCHF6, EREG, STS, COL5A1, UCKL1, MCCC1, RHOBTB2, QSOX2, ZNF519, STXBP2, GRK2, CCNO, ANOS1, PODXL2, EEPD1, MUC4, CCN3, RNF114, PRKAR1B, CERS2, MNS1, CYB5B, TBC1D30, CATSPERB, NAAA,
MYG1, RPL22L1, NUDT18, GLIS3, CNTNAP1, SELENOW, PIWIL4, TESMIN, SAPCD2, BLK, PDCL, DLG1, NNT, USP11, CAMK2N1, DMTF1, VTA1, PRAG1, COBL, PSD4, KCNQ1, CRACD, C2orf78, SEMA6B, TMT1B,
OGDHL, PPP1R1C, GPRC5B, ERMP1, CDC26, GPX1, TGM2, CST3, BDH1, TMEM154, MGST2, DNAAF5, SLC5A10, MSANTD3, ARFGAP1, C17orf113, COL27A1, ASB6, GPRC5A, ZNF79, AADAC, RNF144A, LMO2, GALNT9, BUD23,
TRADD, SYNE3, FBN2, SMPDL3B, LHX1, SPTBN2, IQSEC1, CELSR2, MAMDC4, VAPB, ZGPAT, BRD1, VIPR1, TMF1, TRAF3, RTL6, ITGB4, POMT1, ARL4A, UNC5A, CAVIN2, MRPL58, ACVR1B, ARHGEF5, SPTAN1,
DIS3L, ZER1, CCP110, REPS1, KLHL14, WDR5, WDR87, MAP7, MPP2, PTPN3, BCAM, ST3GAL1, SLC37A1, VDAC2, SSTR5, VDR, SACK1G, MAPK11, HCN2, PERP, ZBTB6, CD274, LAMA4, TMEM120A, GPCPD1,
NCS1, PPARG, SLCO3A1, URM1, FLT1, EVA1A, RIPK4, SLC25A25, ARHGAP45, HLA-DQB2, SLC9A3, NIPAL2, MLYCD, OTOGL, GTF2IRD2B, CLDN10, GNAZ, OS9, SS18L1, GFRA2, PHLDB1, TBC1D5, ITGB3, BARX2, ARX,
ZFP37, TTC39C, FAM204A, ABHD18, DOLPP1, RMI2, HIP1, PARVB, MAL2, ITPKB, CACNA1D, CARD11, VASH2, KANSL2, IMPDH1, ZMYND19, ICAM2, DPP4, SNAPC4, IGFBP2, HOXC13, DYNC1LI1, LZTS3, ADCY5, SLC16A14,
BACE1, MRPL47, ISOC2, TMEM25, MTFMT, RAB3IL1, NT5C3A, NLRP11, CAPN5, LIMK1, SSPN, NOG, RFC4, SNX10, ABL1, TTYH3, PTPRU, RPL39L, MTARC1, GOLGA7B, GPLD1, CYB5R3, TCN2, TBL2, ZNF860,
SUN2, TMED8, TSPAN3, DKK2, SH3GLB2, IL17D, MX1, HRH2, ANKS6, PLIN2, PRR5, FBXW5, MISP, DNM1, TNS4, SLC2A6, FXYD6-FXYD2, DMTN, TMEM44, CCDC116, KCNK15, TMEM117, TMEM121B, ANP32B, CAMSAP3,
INSYN2B, FAM163A, NICOL1, GRPR, C4BPB, CFAP119

Down-regulated or lower (600):
AAK1, ABCB7, ABCD1, ABTB2, ACD, ACOT2, ACTR2, ACTR3, ACVR1, ACVR2A, ADAM19, ADAM23, ADGRL2, ADGRV1, AHCYL1, AHNAK, AIFM1, AIRIM, AK2, AKIRIN2, AKR7A2, ALKBH2, ALMS1, ALPK2, ALS2,
AMMECR1, AMOT, ANO5, ANPEP, ANTXR1, ANXA7, AP3M1, APAF1, APOOL, ARFGAP2, ARHGAP12, ARHGAP29, ARHGAP5, ARK2N, ARL13B, ARMCX1, ARMCX5, ARMCX6, ARMH3, ARPC2, ARSA, ARSJ, ASCC1, ATAD1, ATG7,
ATP11C, ATP5F1C, ATP6AP1, ATP7A, ATPAF1, B3GALT1, B3GALT4, B4GALT7, BAG6, BAK1, BEX3, BMPR1A, BRCC3, BTAF1, BZW1, C1GALT1C1, C1orf21, CAPRIN1, CASP8, CASP8AP2, CASZ1, CBL, CCDC150, CCDC6, CCDC80,
CCDC88A, CCHCR1, CCNY, CD44, CD68, CD99L2, CELF1, CELF2, CENPI, CENPW, CEP104, CEP85L, CFH, CHCHD1, CHST10, CILK1, CLCF1, CLCN5, CLCN7, CLIP1, CMTR1, CNNM2, CNNM3, CNOT11, CNPY3,
COL22A1, COMMD1, COMMD3, COX5B, CSAG1, CSDE1, CTDSP1, CTSD, CUL2, CUL4B, CWF19L1, CXCL2, CYB5R2, CYP24A1, CZIB, DAB2, DARS1, DAXX, DBI, DBN1, DCTN1, DDX1, DECR2, DENND5B, DHX16,
DIAPH2, DIPK1A, DIS3L2, DMAP1, DMD, DNA2, DNAJA3, DNMBP, DNTTIP1, DOP1B, DPY30, DRP2, DSC3, DSCAM, DST, DTNBP1, DUSP22, DXO, DYNC1H1, E2F6, EEA1, EEF1E1, EFR3B, EIF2B4, EIF2S3,
EIF4G3, EML4, ENSA, EPB41L2, EPG5, ERCC3, ERCC6, EXOC6, EXOC6B, F8A1, FAF1, FAHD2A, FAM117B, FAM135A, FAM229B, FAM3A, FAM50B, FANCE, FBXL4, FBXO11, FBXO42, FBXO48, FGGY, FLNA, FMN1,
FMNL2, FNBP1L, FOXO3, GAB3, GATC, GATD1, GCNT2, GDI2, GDNF, GHITM, GJA1, GMEB1, GNB1, GPATCH11, GPN2, GPR137C, GPR37, GPR39, GPRASP2, GSTA4, GTF2H1, GUCA1B, GXYLT2, H1-2, H2BC15,
H2BC3, H3C7, HADHB, HAT1, HDAC2, HDAC8, HDLBP, HECTD3, HENMT1, HERC4, HIBCH, HIF1AN, HIPK1, HMOX2, HNRNPF, HNRNPH2, HNRNPLL, HPS1, HS3ST3B1, HSPA14, HTATSF1, HTR7, IDE, IDS, IFI16,
IFI35, IFI44, IFIT5, ILKAP, ILRUN, IMMT, ING3, INO80D, INPP4A, INTS11, INTS6L, ITGB1, ITPR1, JADE1, JAM3, JARID2, JCAD, KANSL3, KCMF1, KCNK12, KCNQ3, KCTD5, KDM1B, KDM3A, KIAA0319L,
KIDINS220, KIF13A, KIF1B, KIF20B, KLHDC3, KLHL13, KLHL27, LAMP1, LAPTM4A, LCLAT1, LCOR, LDB2, LONP1, LPAR3, LRATD1, LRPPRC, LRRC20, LRRC40, LRRC47, LRRFIP1, LRTM2, LSM2, LYRM2, MACF1, MAD2L1BP,
MAGEA12, MAGI3, MAGT1, MAML2, MAP2K6, MAP3K15, MAP3K7, MAP4K4, MAPK14, MAPK8, MARCHF7, MAT1A, MBD1, MBOAT1, MBOAT2, MCTS1, MCU, MDH1, MEA1, MECP2, MED13L, MED20, MED29, MED8, MERTK,
METTL25, MFF, MICU1, MID2, MITF, MKNK1, MKRN2, MLLT3, MMADHC, MMP12, MOCS1, MOK, MORF4L2, MORN2, MRPL19, MRPL30, MRPS10, MRPS16, MRPS34, MRPS5, MRPS9, MSH2, MSL3B, MSN, MTCH1,
MTF2, MTFR1L, MTMR1, MTMR4, MTRES1, MUTYH, MVP, MYOF, MYT1, NAGPA, NALF2, NAT8, NCK2, NCKAP1, NDST2, NDUFA1, NDUFA12, NDUFAB1, NDUFS1, NECTIN3, NEDD4, NEMP2, NFAT5, NFE2L2, NFYC,
NIFK, NKIRAS1, NKRF, NOL7, NONO, NQO2, NR2C1, NRG2, NRIP1, NSUN6, NT5DC1, NUDT5, NUP37, NXN, OCRL, ODAD2, OOSP1, OPHN1, ORC3, ORC4, OST4, PABPC1, PAPSS2, PBX2, PDPK1,
PDZD11, PEBP1, PFKP, PGK1, PHACTR4, PHF3, PHF6, PHIP, PI4K2A, PIGF, PIK3R1, PIK3R3, PIN4, PINK1, PIP4K2A, PITHD1, PKD1, PKN2, PKP4, PLEKHA2, PLOD2, PLS3, POLR3A, PPP1R8, PPP3CB,
PREX1, PRP4K, PRPF38B, PRPF40A, PSMA5, PSMD10, PSMD14, PSME4, PTCD3, PTDSS2, PTP4A2, PTPN18, PTPRK, PTPRM, PUM2, R3HDM1, RAB10, RAB13, RAB1A, RAB31, RADX, RANBP9, RAP1GAP2, RAPH1, RAVER2,
RBMS1, RBMX2, RBMXL1, RER1, REV3L, RGPD8, RHBDD1, RHOC, RILPL2, RING1, RIOX1, RLIM, RMND5A, RNF25, RNLS, ROBO1, RPAP2, RPL15, RPRD1A, RPS2, RRP36, RSRC2, RTL8C, RTN4, SATB2,
SDC3, SEC14L3, SEC31B, SEPTIN2, SEPTIN6, SF3B1, SFMBT2, SGMS1, SH3GLB1, SHC1, SHLD2, SKIC2, SLC10A3, SLC16A2, SLC17A5, SLC25A16, SLC25A3, SLC25A5, SLC26A4, SLC35D1, SLC35F6, SLC39A7, SLC45A2, SLC6A16, SLC9A2,
SLC9A7, SMAP1, SMC6, SNRNP200, SNRPG, SORT1, SP8, SPPL3, SPRED2, SSB, STAG2, STAM, STAT1, STEAP1, STEEP1, STK11IP, STK25, STK38, STK4, STRADB, STRN, SUCLG1, SUGP1, SUMO1, SVBP,
SVIL, SWAP70, SWI5, SYNGAP1, SYT10, SYT12, TAC4, TAF1, TAF11, TAF12, TAFAZZIN, TALDO1, TBCC, TBCE, TBX3, TCEAL4, TCEANC2, TDO2, TENM3, THOC2, THOC6, TIMCC, TIMM23B, TJAP1, TLCD1,
TLE3, TMCC3, TMEM131, TMEM14B, TMEM14C, TMEM164, TMEM185B, TMEM50A, TMTC2, TNFRSF11A, TRAK2, TRAM2, TRAPPC3, TRERF1, TRIM27, TRIM5, TRIP10, TRIP12, TRMT2B, TRNAU1AP, TRPS1, TSC2, TSPAN6, TTC21B, TTC31,
TTC7A, TTLL4, TUBAL3, UAP1, UBASH3B, UBE2A, UBE2E3, UBE2J1, UBE4B, UBL4A, UBR2, UBR3, UGP2, UPF2, USP34, USP48, UTP14A, UXS1, VAMP3, VARS1, VARS2, VBP1, VIM, VPS33A, VRK2,
WASF2, WDFY2, WDR12, WDR24, WDR33, WDR37, WDR44, WLS, WRNIP1, YIPF6, ZBTB33, ZEB1, ZFAND2B, ZMYM3, ZMYM4, ZMYND8, ZNF185, ZNF292, ZNF451, ZNF501, ZNF514, ZNF521, ZNF598, ZNF880, ZSWIM8

Study: GSE228106
